Organism: Homo sapiens
Source: Harmonizome dataset LINCS L1000 CMAP Chemical Perturbation Consensus Signatures
Set type: small molecule perturbation
Association: gene-small molecule associations by differential expression of gene following small molecule perturbation
Measurement: gene expression by L1000 assay

Increased expression (211):
MT1X, SFXN1, LEP, ABHD14A, GATD3, WSCD1, KRT19, GTF2F1, ACHE, TTC19, ACTMAP, CYP2A13, WDR6, VPS37B, ARID5A, VAV1, TBC1D16, ACACA, GAS2L1, TTC38, NACC2, ADAMTSL2, GCAT, TMPRSS2, CLPP,
CSK, GSTM2, PIWIL2, CXCR3, ANKFY1, ADIPOQ, FLT3, GGT5, ADAM19, GGT1, ERI3, TIMP4, ANK2, ECE1, ZMAT5, RITA1, STXBP2, ACAP1, ZBTB16, CIDEC, UNC119B, CDH22, THOC5, PSME3, R3HCC1,
SAMD4A, CAPN5, BCAS3, CNNM3, TPI1, NOC4L, KCNJ16, SLC4A7, DENND2B, SPATA6, KCNK10, POU3F2, ENTPD6, HMHB1, STEAP4, NOS2, ERCC1, LAMB2, CDC42SE1, HARS1, GSTM1, SURF2, CTSW, EMC9, NF2,
ENO2, ZNF669, KIF1C, ASTN2, PLIN1, ATP13A2, EIF3G, MMP2, MYBPC3, SSTR5, IRGQ, COMMD4, POM121, RBPJL, NUDT18, RHBDD3, GPX3, SH3GL1, GRTP1, CHIT1, MAZ, PLA2G2D, GMEB1, CNN2, SLC25A10,
SASH3, CCNJL, SURF1, ADGRE2, ADRA2B, PATZ1, TERT, SFPQ, FANCA, RHOF, NEUROG1, PTPN9, TAF10, SARS2, MAPKAPK3, DRG2, IMPDH2, SHARPIN, MEGF8, LIMK1, AQP7, CD7, AOC3, SLC1A7, FAM168A,
TMEM214, TRMT9B, FOXK2, TRPM3, CSNK1D, SOX12, LRP8, C1orf56, NDNF, FZD2, OXCT2, CRTC3, TRIP10, ARPC4, IFNAR2, RHOBTB3, NAA40, SEMA6B, COPE, ALX3, DDX11, LSM14A, PDSS2, NPHS1, CHST11,
GATAD2A, CRYBB2, PHF7, PFAS, ENDOG, CFAP410, MT1HL1, PRRC2B, GTPBP1, STK39, ZNF79, COL4A4, NOP14-AS1, COL4A3, OCEL1, NT5DC2, SYTL2, PLA2G3, GRK6, SMARCD3, LIMD2, PCGF2, HDHD3, BFSP1, CSPG5,
PTPRCAP, CCDC57, AATF, JPT1, PVR, JAM2, ADAM17, AP5S1, DDRGK1, EEF1D, MARCKSL1, PDGFA, ASB13, DENND2A, DOCK3, SYNPO, SERGEF, SPTAN1, TTLL5, PELP1, ZZEF1, A4GALT, MAP4K1, ESR2, KRT8,
TRABD, SHOX2, KIF16B, MAB21L1, PDLIM7, NIPSNAP1, KLHDC8A, PTPRS, LILRP2, FABP3, CTNND2

Decreased expression (225):
HSP90B2P, ITGB5, STK25, DUSP11, CBR1, SEPTIN2, NDUFA10, MTO1, CDK2, STX1A, ARPC2, UBE2A, CLEC2B, CHST1, LGR5, MTX2, PAPSS1, THAP9-AS1, CTAGE9, KLF8, TFAP2A, CD46, CAMKV, GAD2, NRGN,
TTN, FASTKD2, DR1, RCOR1, TDP2, HSPA1A, COPS8, SLC35A1, NCK1, DYNC1LI1, BNIP2, TLR3, CD200, KIN, RIOK2, ST6GALNAC5, GTF3C3, KRCC1, SPTLC1, OR2S2, KHDC4, SCP2, IFNA4, COPS5, SCFD1,
STAM, SECISBP2, PTGS1, IDI2-AS1, ST18, ZNF451, TGDS, TMPO, GOLGA5, PIGN, SERPINI1, MFN1, POT1, TCAF1, EMC2, DCTD, TMEM59, DDX50, RTCA, WDR33, TMPRSS4, YTHDF3, SYF2, ANKRD55, TBC1D12,
PPWD1, TCF12, GPR37, RFC1, N4BP1, RSRP1, HJURP, PDYN, TRMT11, TAP2, RNF114, USP1, ASF1A, ILKAP, MAP3K7, PGGT1B, ISOC1, TRIP4, EZH2, RNF7, LANCL1, CDC5L, SERPINE2, TUBB1, IQCB1,
BST1, GMCL1, IFT25, IFNA7, TOM1L1, CREG1, SLC38A2, ETFDH, TNFAIP8, DEPDC1B, BLZF1, ANXA4, LY6H, MMADHC, EED, RTF2, COPB1, DBR1, CDK7, SFT2D2, ARMCX5, PDS5A, CEL, IL4R, NUP42,
TRIP11, ZNF835, CLEC1B, INSIG2, ANO3, MCM2, RANBP9, ANKS1B, ZNF75D, NDUFA5, DLGAP2, SMC4, KLHL20, EXOC7, ATP6AP2, TMEM168, GLYR1, ETNPPL, EIF4E2, ICMT, RMND5A, HSD17B12, SYT13, PTPRN, FBXL5,
DRC11, IFNA16, RFC4, SPAG16, PDE4DIP, GABRA4, NECAP2, HSD17B2, SKIC3, RAB11A, ASNSD1, HPF1, OR12D3, PIK3R4, LECT2, RPS6KA5, ABI1, SORBS2, HMGB2, DSP, PIGK, PIR, ZNF263, HDAC2, MED23,
ORC4, LDB2, OLR1, THUMPD1, SEC22A, GNAI3, CDK17, DNAJC9, ARPP21, MEX3D, CDC16, SF3B1, SDHD, HHIPL2, PSMD1, MTERF4, PKN2, SEMA3A, RAB3GAP1, HBP1, MPL, TMSB10, EGLN1, SP100, EIF4A2,
OSER1, DDN, MELK, IFNA17, BLTP3B, NTSR2, ITGA10, SEPTIN11, UBR7, USP15, RBM7, GYS2, FCHSD2, TTC17, CXCL11, EYA1, EGR4, STXBP6, AADAC, PER3, MANEA, ANXA7, TMED7, ZBTB14, ZNF350

Set: BRD-K63998843
